Screen: Increased/decreased drug resistance in S2R+, Rapamycin 2 nM
Species: Drosophila melanogaster
Database: BioGRID ORCS
Description: Phenotypic readout: cell proliferation|the authors identified genes with whose loss conferred increased sensitivity to rapamycin (negative Z-score) or increased resistance to rapamycin (positive Z-score)
Cells: S2R+ (Drosophila melanogaster cell line)
Setup: Drug Exposure, 30 Days, Rapamycin 2 nM
Phenotype: response to chemicals
Library: CRISPRn Targeted Sub-libraries (Perrimon, 2018) (CRISPRn, knockout, Cas9)
Format: Pool, negative selection
Genes scored: 3942
Analysis: MAGeCK-MLE
Hit criterion: Score.1 (Z-score) < -10.0 OR Score.1 (Z-score) > 10.0
Study: Viswanatha R (2018), PMID 30051818

Hits (27):
- Rho1 (Rho1): Z-score -19.8
- Pdk1 (Phosphoinositide-dependent kinase 1): Z-score -17.2
- dUTPase (Deoxyuridine triphosphatase): Z-score -17
- S6k (Ribosomal protein S6 kinase): Z-score -14.6
- RpL3 (Ribosomal protein L3): Z-score -12.5
- mTor (mechanistic Target of rapamycin): Z-score -11.9
- Ocrl (Oculocerebrorenal syndrome of Lowe): Z-score -11.7
- Cdk4 (Cyclin-dependent kinase 4): Z-score -10.6
- drk (downstream of receptor kinase): Z-score -10.5
- Kdm5 (Lysine demethylase 5): Z-score 10
- Cka (Connector of kinase to AP-1): Z-score 10.1
- PMCA (plasma membrane calcium ATPase): Z-score 10.2
- CG7564 (uncharacterized protein): Z-score 10.3
- scny (scrawny): Z-score 10.6
- Nca (Neurocalcin): Z-score 10.8
- sau (sauron): Z-score 10.9
- wdb (widerborst): Z-score 11.3
- DUBAI (Deubiquitinating apoptotic inhibitor): Z-score 11.5
- shi (shibire): Z-score 11.7
- pnt (pointed): Z-score 11.8
- Pten (Phosphatase and tensin homolog): Z-score 12.6
- RpL39 (Ribosomal protein L39): Z-score 13
- Torsin (torsin): Z-score 13.4
- RpS26 (Ribosomal protein S26): Z-score 13.6
- Pi3K21B (Pi3K21B): Z-score 13.7
- Nup358 (Nucleoporin 358kD): Z-score 15
- Fkbp12 (FK506-binding protein 12kD): Z-score 30.4
